Organism: Homo sapiens
Source: Enrichr library LINCS L1000 Chem Pert
Set type: genes differentially expressed after treatment with a drug or compound
Resource: https://clue.io/

Up-regulated or higher (93):
OGFRL1, ST3GAL6, DMWD, B9D2, BMP10, LETM1, ALX3, WNT7A, ASAP2, PKLR, NCAPD2, ABCA6, RPA2, CEP76, HMOX1, RARB, ICA1, AAK1, ATRAID, MPP3, KRT31, TPI1, CIZ1, NR0B1, PRDM16,
WSB2, REEP4, APBA1, PNP, NR2F6, CYP2A7P1, ATP2B3, HNRNPA3, APOE, NEMP1, RAB14, KRT19P2, BCLAF1, SNHG32, MISP, ATP6V1E1, LMO4, NR0B2, COPZ1, C6orf62, ERLIN1, ARIH1, ARHGEF10, TBC1D1, PLPBP,
ASCL3, CD36, PRPF18, FZD7, JUN, UBOX5, TMEM106C, EPOR, CDH3, CAPG, MEIS3P1, SPDL1, COPS7B, KIF3B, SH3BP5, LOC145678, CROCCP3, ATP6V0A1, ITGB3, ENDOU, PGM1, PUS7L, CCND2, ATXN2L, ADH5,
EI24, CLN8, CORO1A, SLC14A2, CYP51A1, ABCA5, H2BC8, ATP6V0E1, FAM149B1, ACAA2, CLDN15, BICD1, PMEPA1, CRK, XRCC4, ZNF783, IFT74, TBX10

Down-regulated or lower (72):
NALF2, DDX47, DEGS1, STAT5B, TOPBP1, SATB1, H4C4, BCAT1, ATP2A3, ALDOC, MTCL1, FLNA, ABCG1, TM9SF3, GDNF, CDT1, ELAC1, COIL, DNAJA2, EGFR, ARRB2, FN1, ALDH3B1, PRCP, EVX1,
ZNF586, ATXN7L1, C11orf71, FUBP1, LAGE3, FLT1, MYL9, CASKIN2, CTRL, CES3, MEF2C, LSR, CAPRIN1, CHKB, C9, PGGHG, KIF14, AZGP1, ABHD2, ACTB, WIPF2, BSPRY, ZC2HC1C, CLINT1, GOSR1,
ACYP2, ERG28, GAR1, CDC42EP1, TMEM109, DUSP3, ASMT, MNAT1, CCDC59, CCDC15, FMO2, TPD52L2, GHRHR, ANXA11, ABHD5, DDX27, GLP2R, TMCO1, PPP2R5A, CD3G, CNOT4, BABAM2

Gene list: CPC009 MCF7 24H-BRD-K18861610-10.0
